Gene list: ATP2C1
Species: Homo sapiens
Database: Harmonizome dataset LINCS L1000 CMAP CRISPR Knockout Consensus Signatures
Description: ATPase, Ca++ transporting, type 2C, member 1. The protein encoded by this gene belongs to the family of P-type cation transport ATPases. This magnesium-dependent enzyme catalyzes the hydrolysis of ATP coupled with the transport of calcium ions. Defects in this gene cause Hailey-Hailey disease, an autosomal dominant disorder. Alternatively spliced transcript variants encoding different isoforms have been identified. [provided by RefSeq, Aug 2011] (NCBI Entrez Gene Database, 27032)
Link: https://ncbi.nlm.nih.gov/gene/27032
Set type: gene perturbation
Association: gene-gene associations by differential expression of gene A following perturbation of gene B
Measurement: gene expression by L1000 assay

Increased expression (249):
CA2, MX1, CSTA, IFI44L, IFI27, PLAT, S100P, CRIP1, SPINK5, TGFBR3, GATM, DNAJC12, MX2, MARCKS, OAS2, PEG3, TYRP1, CLCA4, IFIT1, ADAM10, PLBD1, AQP3, CXADR, CEACAM5, PBX1,
PI3, TFF1, NID1, DNAJA3, IDE, CXCR4, ADGRG6, IFI44, S100A7, RPS4Y1, SPRR1B, CAST, CCNF, TUBB2A, OAS1, KRT1, CPE, CDCA4, PEG10, FCGBP, SPRR3, DEFB1, CCR7, RAB38, MAGEA3,
GRB7, NCAM1, PDE4B, SPINK1, NEBL, LY6D, C1orf115, DLD, BST2, HHEX, PBX3, KRT5, S100A14, SERPINB2, KRT13, SPRY1, GASK1B, IL1RN, KYNU, BTG3, FXYD3, PLPP3, EML4, COL15A1, AKR1B10,
CD93, MT2A, HPGD, COL4A6, CHST15, CXCL10, DHRS2, TRIB2, PTGER4, GNA13, SRSF1, SPRED2, CHGB, KRT6A, SELL, DCTN4, MAGEA4, S100A9, S100A8, VWF, SERPINB3, GLUD2, RSAD2, SCNN1A, ASAP1,
OAS3, FAR2, PON3, PPFIBP2, EXOC5, IFIT3, ABLIM1, F12, CPB1, CRABP2, FABP4, CALML3, FN1, ABCG2, FABP5, SYT1, HAL, ADGRL2, A2M, RASSF2, ACAT2, SERPINB4, DHRS9, HLA-DRB1, SELENBP1,
VIM, MNDA, CEACAM7, SPRR1A, NETO2, CD36, PON2, SFRP1, KCTD12, SCEL, NDC1, KLF4, EMX2, CD74, BEX1, CEACAM6, HERC6, STON1, MUC4, HERC5, GNAS, GOLT1B, KDM3A, MYCL, LGALS13,
ADAMTS1, MAGEA11, PPP3CA, FGFR3, SCAMP1, MAGEA12, MGLL, CD9, SP110, BLNK, TFPI2, CA12, KCNJ2, WFDC1, GPX2, PLCE1, CCDC6, HEATR1, PRKACB, TP63, ALDH1A1, CCL14, TLE4, ISG15, SEPTIN10,
TENT5A, KLK8, TARBP1, CHKB, PDGFD, PLEKHA5, PIK3CD, SLC26A3, ANG, PIK3C2B, TMEM45A, SPARC, PGD, EMP2, GNS, VCL, APOLD1, ATP5F1B, IFIT2, MUC5B, ENPP2, KIF5C, RNF130, PRAME, SLC27A3,
CDC42, MAL, TRIM29, TCN1, DCLK1, CLCA1, BANK1, HIPK3, ARPP19, NDN, ID2, PUF60, DDX42, IVNS1ABP, HSPA2, CLCA2, VPS28, C5AR1, GTF2I, GALNT6, TUBB2B, SERPINI1, PTEN, PLD1, TFAP2C,
FOSL2, ITGA4, COG5, KCTD14, CHEK1, ANKS1B, QKI, BNC2, LMO2, COG7, HSD17B2, DOCK10, HLA-DQA1, TMOD3, LYPD3, MUC5AC, RASA4, ZMIZ1, AOX1, ALDH3A1, TAF9B, LRP4, SLC2A3, PBLD

Decreased expression (249):
ATP2C1, GAPDH, COMP, SFTPB, LGR5, TIMM22, CD55, CYP1B1, TAGLN, SFRP4, AOC1, DPP4, FTH1, INHBA, CHAC1, MET, VTCN1, MARCO, RTN2, CCN2, SFTPD, E2F2, CNTN1, PMEPA1, SLC35D1,
TPSAB1, USP7, SFTPC, BGN, SFTPA2, MGP, VSIG4, TNFRSF12A, BRD2, COL11A1, DRAM1, CLDN3, MMP7, FOLR1, NPY, CEPT1, TMEM87A, FILIP1L, CHST2, HOOK2, ASPN, IL11, CYBA, STC2, NPC2,
METRN, CXCL2, XIC, NUPR1, EFR3A, SLC1A1, SPOCK1, IL32, RBM34, SLC25A14, PLOD2, FAM162A, LPCAT1, PRODH, GALNT2, SLCO4A1, RUNX1, C1QB, NUDT11, LOX, SEC11A, MPPED2, CHI3L1, CALB1, RAMP1,
PODXL, GATA2, EPCAM, TSPO, LUM, SLC7A5, NEFH, PRR11, YTHDF1, EFEMP1, TXNIP, PPP1R15A, KLK3, SMYD3, NNMT, CLCN4, GADD45A, TMEM158, NKX2-1, GADD45B, NOTCH1, SCN3A, RWDD1, PLAAT3, LRRC15,
BCAS2, KCNK12, AMDHD2, MYBPC2, KLK2, VAV3, TAF15, DEPTOR, MGAT2, DNAJB2, LIF, CP, NECTIN3, CEL, RABGAP1, SLC34A2, CLCN7, ITM2A, EIF5A, NPR3, DSE, CADM1, NEAT1, ELN, EMC6,
HACD2, IGFBP6, TOB2, RPS27L, TNNC1, LIPG, ATP6V0E1, C14orf132, HACD1, NEU1, G0S2, AP5Z1, PDLIM5, BTF3P11, HSPB1, TIMP4, ATP13A3, NSMF, TNNT1, ATP1A1, LSR, ARHGEF12, C4BPA, ZNF160, NDRG1,
SCGB1A1, SCGB2A1, PTK7, DEF8, SEPTIN11, CKS2, STAG2, TIPARP, XYLT1, FCN3, GGTLC1, TARDBP, TLK2, COL10A1, EFNA1, ZMAT3, TENM3, HNRNPL, PYGL, SERPINA3, GGT1, MTCH1, CALB2, CITED1, ALDH2,
GPX4, MAMLD1, ARHGDIG, STEAP3, MFAP2, ANKRD28, MYBPC1, NPAS1, ZNF721, SLC3A2, SEC14L2, PPP1R13B, SLC25A36, HSPG2, CXCL3, ATP11B, AGPAT5, SPN, FSD1, ENPP1, CD320, SAFB2, HAUS2, ZBTB18, DOHH,
TENM1, CCK, UCP2, ITPR3, CEMIP, MRPL3, ITGBL1, PSMG2, RRAS2, PAGE4, GPD1, ZIC1, MAPKBP1, SQSTM1, ADAM9, SOD2, PTPRCAP, ARL8B, LYL1, CD79B, GBE1, RELB, C3AR1, DGKZ, BAD,
TRIAP1, RGS16, PROM1, DAPK3, GNA11, MAPT, ADGRB1, DDX6, RAB5A, VOPP1, WARS1, GALNT11, NFATC1, PRRC2A, CRISPLD2, CHRDL1, ATP8B1, TUT7, MAP3K5, TPRA1, EVI2A, MACROD1, IGHMBP2, TIMP3
